# CPC016 MCF7 6H-sb 218078-10.0

Organism: Homo sapiens
Source: Enrichr library LINCS L1000 Chem Pert
Set type: genes differentially expressed after treatment with a drug or compound
Resource: https://clue.io/

Up-regulated or higher (85):
ABCC5, ABI2, ACTL7A, ADH5, ALDH3A2, ALG12, APOA1, APOE, ARID5B, ATN1, ATP2B3, BNIP3L, CAPN10, CARMIL1, CASP10, CCND2, CDC14A, CNOT7, COIL, COL10A1, COMMD8, CYP1A2, DDB2, DDX28, DNAI2,
DUSP22, EI24, ENDOU, FAM234B, FRMD4A, GTF2H2B, GUF1, GYS1, HACL2, HIC2, HNRNPA3, HTR5A, IL16, INTS9, ITCH, ITGB4, JPT2, KBTBD11, KCND3, KCNMA1, KDM4B, KIF22, KNL1, KRT84, LCN2,
LDB3, LIG3, MAPRE3, MLN, MPP3, NCK2, NFKBIB, NPR1, NR0B1, NR0B2, NTRK2, ODR4, OR2J3, P4HA2, PDE4DIP, PPAN, PPP1CA, PRPF18, PTGDR, PTPN21, PTPRC, PVR, RTN3, SATB1, SEC63,
SH3BP5, TBC1D1, TMEM132A, TNFAIP8, TNPO2, UBAP2L, WASHC3, WFDC8, YRDC, ZNF329

Down-regulated or lower (97):
AAK1, ACVR2B, ACVRL1, ADCY2, ADGRB1, ADM, AGK, AGXT, AKR1C1, AMELX, ANGPTL2, ANKRD12, ARHGEF40, ASB1, ASIC2, ATP2A3, ATP2C1, ATP6V1D, BABAM2, BACH1, BAD, BAHD1, BCAT2, BECN1, BNC2,
BRF2, CAPNS1, CAPRIN1, CASP10, CCDC33, CCDC40, CCDC59, CD7, CD81, CD84, CD86, CDC6, CDK6, CENPM, CEP85, CGREF1, CLN3, COASY, COCH, COG7, COMT, CRB1, DAXX, DCPS, DEGS1,
DENR, DGKZ, DNASE2, DSG2, EGFR, EID1, EP300, ERGIC3, ESRRA, EXOSC4, FH, GAP43, GAPVD1, GBE1, GFER, GHRHR, GNL3LP1, HESX1, HROB, HSPH1, ICAM3, IGHM, IL1R1, KCNF1, KLHL21,
MELK, MYL9, NPC1, NUP93, NUSAP1, OSGIN1, OXCT1, PLP1, PLXNA1, PPIL2, RALA, RRN3, SLC38A6, SPAG7, STAT5B, TFDP1, TMCO1, TMEM97, ZC2HC1C, ZNF586, ZSCAN16, ZZEF1
